MGS238 Murine prim myotube 48h diff v 0h diff GSE24811
Mus musculus, Enrichr library SysMyo Muscle Gene Sets

Study: GSE24811
Set type: genes differentially expressed in disease samples or models against controls
Resource: http://sys-myo.rhcloud.com/

Down-regulated or lower (300):
4930503L19Rik, Aaas, Adgrg3, Adora2b, ADSS, Anln, Arhgap11a, Arl4c, Arl6ip1, Arpin, Asf1b, Aspm, Atad2, Atl3, Atoh8, Rad54l, Aurka, Aurkb, Avpr1a, Axl, Baiap2, BC055324, Bend6, Birc5, Brca1,
Brca2, Brip1, Btbd19, Bub1, Bub1b, Ca8, Camk1g, Casp8, Cbx6, Ccdc34, Ccna2, Ccnb2, Ccnd1, Ccne1, Ccne2, Ccnf, Cd44, Cdc20, Cdc25c, Cdc6, Cdc7, Cdca2, Cdca3, Cdca5, Cdca7,
Cdca7l, Cdca8, Cdk1, Cdt1, Cenpa, Cenpe, Cenpf, Cenph, Cenpi, Cenpk, Cep55, Chaf1b, Chek1, Chek2, Cip2a, Ckap2, Ckap2l, Cks1b, Cldn4, Clspn, Col3a1, Coro1c, Csf1, Cthrc1, Cxcl12,
Cxcr4, Dbf4, Dck, Dctd, Ddias, Depdc1b, Dhfr, Diaph3, Dlgap5, Dnmt1, Dpysl3, Dtl, Dusp4, Dut, Ecm1, Ect2, Efnb2, Epha1, Epha2, Ercc6l, Errfi1, Esco2, Evi2a, Exo1, Fam111a,
Fancb, Fancd2, Fanci, Fbln1, Fbxo5, Fgfr4, Fignl1, Flna, Flnb, Fmr1, Fosl1, Foxm1, Fscn1, Gal, Gas2l3, Gbp4, Gclm, Gen1, Gins1, Gja1, Gjc1, Glipr2, Gm9800, Gnb4, Gria3,
Gtse1, Gzmd, Gzme, H1f1, H1f5, H2ac15, H2ac4, H2bc14, H2bc15, H2bc18, H4c14, H4c2, H4c4, H4c6, H60b, Hells, Hmmr, Id2, Ifitm3, Igfbp2, Il18rap, Incenp, Itgb4, Kif11, Kif15,
Kif18a, Kif18b, Kif20a, Kif20b, Kif22, Kif23, Kif2c, Kif4, Kirrel1, Knl1, Knstrn, Kntc1, Lamb1, Laptm5, Lfng, Lig1, Lmnb1, Lpcat1, Lrrc17, Mad2l1, Marcksl1, Mastl, Mbnl3, Mboat1, Mcm2,
Mcm3, Mcm4, Mcm5, Mcm6, Mcm7, Mcpt8, Melk, Mest, Met, Mis18a, Mis18bp1, Mki67, Mms22l, Mpzl1, Msh2, Msh6, Mthfd1l, Mybl1, Mybl2, Myh10, Myl9, Myo1b, Myo5a, Naaa, Ncapd2,
Ncapg, Ncapg2, Ncaph, Neil3, Nek2, Ngf, Nr4a2, Nsl1, Nuf2, Nusap1, Oip5, Id3, Or2y7, Parpbp, Pbk, Pclaf, Pcolce2, Pde3b, Pimreg, Pla2g4a, Plk1, Plk4, Pola1, Pole, Pole2,
Prc1, Prdx4, Prim1, Prim2, Prkar2b, Pros1, Prps2, Prrg4, Ptger4, Ptgs2, Pttg1, Racgap1, Rad18, Rad54b, Raet1d, Rbbp8, Rbl1, Rdh5, Reln, Rfc5, Robo1, Rrm2, Sack1d, Sct, Sdc3,
Selp, Serpine2, Sgo1, Sgo2a, Sh3bgrl, Shcbp1, Ska3, Slc27a3, Slc43a3, Smc2, Smc4, Snai2, Sox4, Spag5, Spc24, Spc25, Srxn1, Stil, Sulf2, Suv39h1, Suv39h2, Tacc3, Tafa5, Tagln2, Tap1,
Tap2, Tcf19, Tes, Tk1, Tmem171, Tnc, Top2a, Topbp1, Tpx2, Trim59, Trip13, Trp53i11, Ttk, Tyms, Ube2c, Ugdh, Uhrf1, Vcam1, Wdhd1, Wee1, Rad51, Zfand4, Zfp36l2, Zranb3, Zwilch
